LJP005 BT20 24H-geldanamycin-1.11
Homo sapiens, Enrichr library LINCS L1000 Chem Pert

Set type: genes differentially expressed after treatment with a drug or compound
Resource: https://clue.io/

Up-regulated or higher (68):
AFF1, ATP1B1, AURKA, AUTS2, BAG3, CA11, CALU, CCDC28A, CDK19, CITED2, COL1A2, COL2A1, COL3A1, CPE, CRYAB, CXCL10, DEPTOR, DKK1, DPT, ENPP2, ENPP4, FAM117A, FMOD, GDPD5, GLUL,
GPR88, HLA-DMB, HSPA1A, HSPA6, HSPA8, HSPD1, HSPE1, IDO1, IRX5, JMJD6, KLHDC10, MFAP5, MOXD1, MSMB, MXRA7, NPTX2, NUCB2, NUSAP1, PCDH9, PLIN2, PLK1, PRKCB, PRUNE2, PTPRC, QPRT,
RAB11FIP2, RASGRP1, RGS2, RNASE6, SAT1, SCGB2A1, SELENOP, SERPINI1, SGK1, SPRY1, TIMP3, TOB1, TOP2A, TXNIP, UBE2C, UBXN7, UPK1B, VAV3

Down-regulated or lower (67):
ABCC3 ABLIM1 ALDH1A3 AMIGO2 CALML5 CD24 CD9 CDC25A CDC45 CDK4 CSTA F2RL1 F3 FABP4 FABP5 FHL2 FOSL1 GADD45A GALE GFOD1 GOLGA8A HMOX1 HOPX IER2 IER3
IFI27 INA INHBA ITGB5 JAG1 JPT1 JUN JUNB LHFPL6 LIF LIMCH1 LMCD1 MCM3 MMP11 MUC1 NBEAL2 NFIB NID1 NR2F1 NRIP1 PCNA PHLDA1 PLAT PLCB3 PLEKHJ1
PRKCD RBPMS RRAS2 SERPINB5 SERPINB6 SERPINE2 SFN SLC75A1 TFPI2 THBS1 TKTL1 TM4SF1 TMOD1 TPM1 UPP1 VSNL1 WNT5A
